# carbimazole-2437

Organism: Homo sapiens
Source: Harmonizome dataset CMAP Signatures of Differentially Expressed Genes for Small Molecules
Set type: small molecule perturbation
Association: gene-small molecule associations by differential expression of gene following small molecule perturbation
Measurement: gene expression by microarray

Increased expression (99):
ACRV1, AIRE, ALDH3A2, ALOX5, ANGPT1, APLP2, ARMC6, ARRB1, ATP6V1G2, BGN, BTD, CCDC85B, CCR8, CD6, CEACAM5, CREBZF, CRTAC1, CRYBG2, CSF1, CTRL, CTTN, CYP2C9, DLC1, EHMT2, EIF1,
ERCC6L, FBXL7, FBXW10B, FCMR, FKRP, FZD6, FZR1, GGA3, GSK3A, H2BC4, HPGD, ICOSLG, IGLJ3, IL5RA, JPT2, KCND3, KCNJ15, LHX1, LRRC41, MAK, MAPK8, MAPKAPK2, MCL1, MNX1, MTCL1,
MTSS1, N4BP2L2-IT2, NEBL, NEK9, NOTCH2, NQO1, NUP54, OR1G1, OTULINL, PARVB, PAX3, PCDHGB5, PIWIL1, PLEKHS1, PLSCR3, POU2F2, PRAMEF11, PRB4, RAB35, RBFOX2, RPRM, RRAS2, RYR2, SLC17A2, SLC17A7,
SLC22A14, SLC35A2, SLC66A1, SNW1, SP1, SPRED2, SPTBN2, ST3GAL4, SUGP1, TAT, TBCD, THRB, THSD7A, TM4SF5, TRIM25, WDR25, WWC1, XDH, YY1, ZER1, ZFYVE9, ZNF154, ZNF675, ZNF695

Decreased expression (100):
- ACAD10 (acyl-CoA dehydrogenase family member 10)
- AP1G2 (adaptor related protein complex 1 subunit gamma 2)
- BANK1 (B cell scaffold protein with ankyrin repeats 1)
- BGLAP (bone gamma-carboxyglutamate protein)
- CARF (calcium responsive transcription factor)
- CBX7 (chromobox 7)
- CENPB (centromere protein B)
- CENPT (centromere protein T)
- CEP131 (centrosomal protein 131)
- CHMP6 (charged multivesicular body protein 6)
- CNNM1 (cyclin and CBS domain divalent metal cation transport mediator 1)
- COQ6 (coenzyme Q6, monooxygenase)
- CPSF7 (cleavage and polyadenylation specific factor 7)
- CRY2 (cryptochrome circadian regulator 2)
- CTC1 (CST telomere replication complex component 1)
- DGKG (diacylglycerol kinase gamma)
- DKK2 (dickkopf Wnt signaling pathway inhibitor 2)
- DNAJC1 (DnaJ heat shock protein family (Hsp40) member C1)
- EDAR (ectodysplasin A receptor)
- EMID1 (EMI domain containing 1)
- EMILIN2 (elastin microfibril interfacer 2)
- EXOSC1 (exosome component 1)
- FAM86B1 (family with sequence similarity 86 member B1 (gene/pseudogene))
- FLT4 (fms related receptor tyrosine kinase 4)
- GAA (alpha glucosidase)
- GABRA2 (gamma-aminobutyric acid type A receptor subunit alpha2)
- GATA6 (GATA binding protein 6)
- HDAC7 (histone deacetylase 7)
- HNRNPA3P1 (heterogeneous nuclear ribonucleoprotein A3 pseudogene 1)
- HOXC8 (homeobox C8)
- IFI6 (interferon alpha inducible protein 6)
- IL3RA (interleukin 3 receptor subunit alpha)
- INHBA (inhibin subunit beta A)
- IPPK (inositol-pentakisphosphate 2-kinase)
- JMJD4 (jumonji domain containing 4)
- KDM8 (lysine demethylase 8 (putative))
- KLHL36 (kelch like family member 36)
- LGALS4 (galectin 4)
- LIME1 (Lck interacting transmembrane adaptor 1)
- LRRC20 (leucine rich repeat containing 20)
- LTBP3 (latent transforming growth factor beta binding protein 3)
- LTC4S (leukotriene C4 synthase)
- LZTS3 (leucine zipper tumor suppressor family member 3)
- MAGEF1 (MAGE family member F1)
- MAP3K1 (mitogen-activated protein kinase kinase kinase 1)
- MIR22HG (MIR22 host gene)
- MRAS (muscle RAS oncogene homolog)
- MYH15 (myosin heavy chain 15)
- NCKAP1L (NCK associated protein 1 like)
- NIPAL2 (NIPA like domain containing 2)
- NKX3-2 (NK3 homeobox 2)
- NPFFR1 (neuropeptide FF receptor 1)
- OXCT2 (3-oxoacid CoA-transferase 2)
- P4HA2 (prolyl 4-hydroxylase subunit alpha 2)
- PADI1 (peptidyl arginine deiminase 1)
- PARP3 (poly(ADP-ribose) polymerase family member 3)
- PDGFD (platelet derived growth factor D)
- PER3 (period circadian regulator 3)
- PGGHG (protein-glucosylgalactosylhydroxylysine glucosidase)
- PLA2G15 (phospholipase A2 group XV)
- PLCB3 (phospholipase C beta 3)
- PMP22 (peripheral myelin protein 22)
- PODXL2 (podocalyxin like 2)
- POLL (DNA polymerase lambda)
- PPDPF (pancreatic progenitor cell differentiation and proliferation factor)
- PPM1H (protein phosphatase, Mg2+/Mn2+ dependent 1H)
- PRDM1 (PR/SET domain 1)
- PRF1 (perforin 1)
- PRR14L (proline rich 14 like)
- PRSS12 (serine protease 12)
- PTCD1 (pentatricopeptide repeat domain 1)
- RHOBTB1 (Rho related BTB domain containing 1)
- RUSC2 (RUN and SH3 domain containing 2)
- SCUBE3 (signal peptide, CUB domain and EGF like domain containing 3)
- SGCG (sarcoglycan gamma)
- SH2D4A (SH2 domain containing 4A)
- SLC5A2 (solute carrier family 5 member 2)
- SNAI1 (snail family transcriptional repressor 1)
- SNAPC2 (small nuclear RNA activating complex polypeptide 2)
- SPACA9 (sperm acrosome associated 9)
- SPATA20 (spermatogenesis associated 20)
- SPRR2B (small proline rich protein 2B)
- STX11 (syntaxin 11)
- TAGLN (transgelin)
- TIMP2 (TIMP metallopeptidase inhibitor 2)
- TMC5 (transmembrane channel like 5)
- TMEM254 (transmembrane protein 254)
- TRAF1 (TNF receptor associated factor 1)
- TRDMT1 (tRNA aspartic acid methyltransferase 1)
- TSC22D4 (TSC22 domain family member 4)
- TSPYL2 (TSPY like 2)
- TUT1 (terminal uridylyl transferase 1, U6 snRNA-specific)
- VEGFC (vascular endothelial growth factor C)
- VEZT (vezatin, adherens junctions transmembrane protein)
- WFDC2 (WAP four-disulfide core domain 2)
- XAB2 (XPA binding protein 2)
- YPEL1 (yippee like 1)
- ZBED8 (zinc finger BED-type containing 8)
- ZC3H12A (zinc finger CCCH-type containing 12A)
- ZNF862 (zinc finger protein 862)
